# NDUFS3

Organism: Homo sapiens
Source: Harmonizome dataset CM4AI KOLF21J CRISPRi Gene Perturbation Atlas
Set type: gene perturbation
Association: gene-gene perturbation associations by differential expression of gene A following perturbation of gene B
Measurement: gene expression by RNA-seq

NADH dehydrogenase (ubiquinone) Fe-S protein 3, 30kDa (NADH-coenzyme Q reductase). This gene encodes one of the iron-sulfur protein (IP) components of mitochondrial NADH:ubiquinone oxidoreductase (complex I). Mutations in this gene are associated with Leigh syndrome resulting from mitochondrial complex I deficiency.[provided by RefSeq, Apr 2009] (NCBI Entrez Gene Database, 4722)

Increased expression (314):
SCARA5, TSPAN16, MISP3, DDX43, TTI2, MYOM3, SLC47A2, ZNF221, PLAC8, DUSP8, MFNG, ANKRD33, TRIM55, IGSF23, ABCG5, HSD17B1, ITGA10, LPAR5, GMPR, SGCG, ZNF804A, RIIAD1, UPP2, ANKRD7, CCL25,
COL17A1, CLDN34, SMPD3, PLK5, SLC5A1, CXCL2, FANCD2OS, C1QTNF2, PDZD9, UPB1, SGPP2, SOX14, NME8, PKP1, PCDHB9, GRHL3, SLFN11, HTR6, GIP, PI16, CD19, SLC16A11, INHBB, PON1, STKLD1,
PDE7B, PAX6, PSCA, TTLL8, CRIP1, OCSTAMP, OR1D2, NPIPA3, LRRC63, BFSP2, ASGR2, LDHC, MPP4, GAD2, ZNF324, GMFG, SLC39A4, OLIG1, LILRB3, SIGLEC9, TUBB1, ZNF185, PRDM12, BRINP2, ZNF792,
ABCG4, B3GALT2, ZNF556, NR4A3, FOLR1, SPEGNB, ANGPTL8, KY, UNC93A, GPR34, ALX1, ADGRG3, UNC5CL, MUSTN1, APOBEC3G, ABCC11, PRPF40B, IMPG2, GATA1, FYB1, MYOCOS, PRR20G, CSP2, NOTCH2NLB, LOC124906010,
C20orf204, CCDC196, CATSPERZ, CALHM5, CFAP119, HJV, PLAAT2, CCN5, PLAAT4, LRRN4CL, LGSN, OASL, PCDHA6, RNASE4, SOX21, ATP13A5, ISM2, OR2A25, TAS2R31, RAET1E, OVGP1, GJA5, GJA3, LHCGR, WDR38,
TFPI, PABPC1L2A, C7orf57, CACNG4, S100B, TMEM179, PIWIL1, SEMA3G, GZMA, CCDC92, TMEM236, ANXA10, OLAH, SNX25, XPNPEP2, LEP, C5AR2, TNR, BTNL2, DPRX, RPL3, SH2D4B, ENTPD2, PCDHGA7, SHISA4,
TEKT2, CYP26B1, OR56A3, OXGR1, TCEA3, LIMS3, ITLN2, TMIGD3, NBPF8, HP, MBOAT4, VAX2, EBF3, TMEM132D, TMEM132E, PDZRN4, KLK4, FAIM2, KCNA7, LMX1A, CXorf49C, SMPD2, DRC1, SYT5, ZNF835,
GOLGA8R, RAD9B, CALY, CSDC2, IFI35, PRPH, CWH43, CHRNA6, APOBEC2, POU4F1, ARL9, MAGED4B, XIRP2, SYNGR4, DAPL1, RAD21L1, LRRC38, SH3YL1, WAS, PGBDF, NXF3, ST8SIA4, CD38, QSER1, PATE2,
KRTAP12-1, FGF16, PSMA8, LCP2, PODN, CETP, DHRS2, PXT1, CROCC2, FADS6, PSORS1C1, SGCA, FUT3, NLRP1, PIK3C2G, ADGRF4, TIAL1, EPHA3, ZNF319, FGD3, CDKL2, L3MBTL2, FLOT1, ADM, BBS9,
MROH8, MAT2B, ADCK1, RBM20, LRRC39, CLPX, ENTPD4, CTCFL, ST3GAL3, LEPROT, CFAP74, MANSC4, RPSA, PTMA, SBF2, SPOCK1, MTNR1A, AIF1, DCC, B4GAT1-DT, FSHR, GRM6, TNPO2, PC, DDB2,
SEPHS1, STIL, PRSS12, UGP2, LRRC14, TOP1MT, VSNL1, NREP, ALDH9A1, TMSB10, MRPL18, CCT3, ZNF106, ENTPD7, CTNNA2, RP2, STX3, AHSP, CHST6, CSNK1E, MAP2K7, UST, EEF2KMT, ATP1B2, IGFBP3,
BRIP1, ADAT2, RPS18, RAD51C, RMDN1, SPIN3, BCAR1, LDLRAD4, GGA1, MYG1, PIKFYVE, SUFU, SBNO1, MARCHF1, ZC3H13, STK38, FBXL4, INCENP, RPGRIP1L, SYT4, H2BC8, ZFP36L1, HAPLN1, ZBTB17, RHOC,
METTL4, PWWP3B, DRC3, ZNF613, SEL1L, PDK3, MED23, SKIC8, BRI3, ATP6V1G1, TMEM135, DNAAF19, CD58, NLRP12

Decreased expression (137):
- HARBI1 (harbinger transposase derived 1)
- WDR24 (WD repeat domain 24)
- MKRN1 (makorin ring finger protein 1)
- CAMK1D (calcium/calmodulin dependent protein kinase ID)
- RDH11 (retinol dehydrogenase 11)
- BLZF1 (basic leucine zipper nuclear factor 1)
- PLK3 (polo like kinase 3)
- SLC25A48 (solute carrier family 25 member 48)
- HNRNPA3 (heterogeneous nuclear ribonucleoprotein A3)
- LURAP1 (leucine rich adaptor protein 1)
- NDUFS3 (NADH:ubiquinone oxidoreductase core subunit S3)
- SPATA6 (spermatogenesis associated 6)
- JAKMIP2 (janus kinase and microtubule interacting protein 2)
- BTG2 (BTG anti-proliferation factor 2)
- MCF2 (MCF.2 cell line derived transforming sequence)
- PDSS1 (decaprenyl diphosphate synthase subunit 1)
- TMEM121B (transmembrane protein 121B)
- ARMC5 (armadillo repeat containing 5)
- PM20D1 (peptidase M20 domain containing 1)
- NEK5 (NIMA related kinase 5)
- ELMOD1 (ELMO domain containing 1)
- CENPV (centromere protein V)
- MRPL20 (mitochondrial ribosomal protein L20)
- ACACA (acetyl-CoA carboxylase alpha)
- CNTRL (centriolin)
- RAPGEFL1 (Rap guanine nucleotide exchange factor like 1)
- TRO (trophinin)
- WFDC13 (WAP four-disulfide core domain 13)
- MMP15 (matrix metallopeptidase 15)
- PPP1R3C (protein phosphatase 1 regulatory subunit 3C)
- RGPD5 (RANBP2 like and GRIP domain containing 5)
- CACNA1C (calcium voltage-gated channel subunit alpha1 C)
- CLCNKB (chloride voltage-gated channel Kb)
- TRPM2 (transient receptor potential cation channel subfamily M member 2)
- RASD1 (ras related dexamethasone induced 1)
- SP100 (SP100 nuclear body protein)
- FMO3 (flavin containing dimethylaniline monoxygenase 3)
- GGACT (gamma-glutamylamine cyclotransferase)
- MEX3B (mex-3 RNA binding family member B)
- HYKK (hydroxylysine kinase)
- TMEM175 (transmembrane protein 175)
- VSTM2L (V-set and transmembrane domain containing 2 like)
- KHNYN (KH and NYN domain containing)
- PTK6 (protein tyrosine kinase 6)
- TRPV2 (transient receptor potential cation channel subfamily V member 2)
- ITGB1BP2 (integrin subunit beta 1 binding protein 2)
- CAPN11 (calpain 11)
- OVCH1 (ovochymase 1)
- PTPRN (protein tyrosine phosphatase receptor type N)
- FAM78A (family with sequence similarity 78 member A)
- LOC107985101 (uncharacterized LOC107985101)
- EMILIN1 (elastin microfibril interfacer 1)
- RAB40A (RAB40A, member RAS oncogene family)
- NOTCH4 (notch receptor 4)
- NAT1 (N-acetyltransferase 1)
- KLHDC1 (kelch domain containing 1)
- EFCAB5 (EF-hand calcium binding domain 5)
- PPP1R14C (protein phosphatase 1 regulatory inhibitor subunit 14C)
- PCP4 (Purkinje cell protein 4)
- F11 (coagulation factor XI)
- SLC4A3 (solute carrier family 4 member 3)
- LDLRAD2 (low density lipoprotein receptor class A domain containing 2)
- SERPINB3 (serpin family B member 3)
- RAB33A (RAB33A, member RAS oncogene family)
- DENND2D (DENN domain containing 2D)
- TTBK1 (tau tubulin kinase 1)
- ZNF547 (zinc finger protein 547)
- KLHDC8A (kelch domain containing 8A)
- CDH12 (cadherin 12)
- FAT2 (FAT atypical cadherin 2)
- NBPF26 (NBPF member 26)
- GPKOW (G-patch domain and KOW motifs)
- USP18 (ubiquitin specific peptidase 18)
- BMF (Bcl2 modifying factor)
- FNBP1 (formin binding protein 1)
- COLQ (collagen like tail subunit of asymmetric acetylcholinesterase)
- CCDC33 (coiled-coil domain containing 33)
- FOXO4 (forkhead box O4)
- VAMP1 (vesicle associated membrane protein 1)
- HNRNPD (heterogeneous nuclear ribonucleoprotein D)
- P2RY12 (purinergic receptor P2Y12)
- FAAP100 (FA core complex associated protein 100)
- PILRA (paired immunoglobin like type 2 receptor alpha)
- SPR (sepiapterin reductase)
- TRIL (TLR4 interactor with leucine rich repeats)
- BPTF (bromodomain PHD finger transcription factor)
- SLC8A2 (solute carrier family 8 member A2)
- CCDC142 (coiled-coil domain containing 142)
- ESRRB (estrogen related receptor beta)
- MPHOSPH10 (M-phase phosphoprotein 10)
- STAMBP (STAM binding protein)
- ATF7IP (activating transcription factor 7 interacting protein)
- UTP25 (UTP25 small subunit processome component)
- SELENOS (selenoprotein S)
- GDPD1 (glycerophosphodiester phosphodiesterase domain containing 1)
- DUS2 (dihydrouridine synthase 2)
- HDAC11 (histone deacetylase 11)
- CARHSP1 (calcium regulated heat stable protein 1)
- MYBL1 (MYB proto-oncogene like 1)
- RBBP9 (RB binding protein 9, serine hydrolase)
- DONSON (DNA replication fork stabilization factor DONSON)
- OGFOD2 (2-oxoglutarate and iron dependent oxygenase domain containing 2)
- LMTK3 (lemur tail kinase 3)
- TMEM201 (transmembrane protein 201)
- SBK1 (SH3 domain binding kinase 1)
- CENPL (centromere protein L)
- ZRANB1 (zinc finger RANBP2-type containing 1)
- MX1 (MX dynamin like GTPase 1)
- ANKRD45 (ankyrin repeat domain 45)
- RRP36 (ribosomal RNA processing 36)
- THBS1 (thrombospondin 1)
- SMG6 (SMG6 nonsense mediated mRNA decay factor)
- LYRM9 (LYR motif containing 9)
- RFX7 (regulatory factor X7)
- PHTF1 (putative homeodomain transcription factor 1)
- BUB1B-PAK6 (BUB1B-PAK6 readthrough)
- TST (thiosulfate sulfurtransferase)
- FOXP1 (forkhead box P1)
- LAMB2 (laminin subunit beta 2)
- ATP5MC3 (ATP synthase membrane subunit c locus 3)
- ZSCAN18 (zinc finger and SCAN domain containing 18)
- C9orf78 (chromosome 9 open reading frame 78)
- TSPYL2 (TSPY like 2)
- MRPS23 (mitochondrial ribosomal protein S23)
- ZFPM1 (zinc finger protein, FOG family member 1)
- C1QTNF4 (C1q and TNF related 4)
- SOX9 (SRY-box transcription factor 9)
- UBAP2L (ubiquitin associated protein 2 like)
- VAV3 (vav guanine nucleotide exchange factor 3)
- SMIM10L1 (small integral membrane protein 10 like 1)
- ERV3-1-ZNF117 (ERV3-1-ZNF117 readthrough)
- OTULIN (OTU deubiquitinase with linear linkage specificity)
- GIPC1 (GIPC PDZ domain containing family member 1)
- SS18 (SS18 subunit of BAF chromatin remodeling complex)
- ABHD14B (abhydrolase domain containing 14B)
- PSMD4 (proteasome 26S subunit ubiquitin receptor, non-ATPase 4)
- MARCKS (myristoylated alanine rich protein kinase C substrate)
